Organism: Homo sapiens
Source: Enrichr library LINCS L1000 Chem Pert
Set type: genes differentially expressed after treatment with a drug or compound
Resource: https://clue.io/

Up-regulated or higher (97):
AASS, ABCA1, ABCA4, ACO2, ADH5, ADSS2, AHSA1, ALDH9A1, ALDOA, APC2, APOC4, APOE, AQP1, ATOX1, BBIP1, BBX, BCL6, BIRC2, CAPN10, CASC3, CCDC81, CCKBR, CCL25, CDC14B, CDC42EP1,
CEP76, CETN1, CHML, CLEC1B, CPD, DDX5, DFFB, DNAH17, DNAJC4, DOCK6, DOCK9, DYNLT1, EIF5B, EPOR, EPS8L2, ERAL1, ESR1, EYA2, FBXL12, FLJ42627, FOXG1, GRIK1, GRN, GTF2H3, HNF4A,
HOMER2, IFT122, IL6ST, INTS9, JPT2, KANSL1L, KCNJ12, KIF5B, KRT4, LHX2, LIMCH1, MPC2, MYO10, NABP1, NCR1, NEU2, NIPSNAP1, NKAPD1, NPDC1, NPHP4, PAX4, PDGFRA, PLCE1, PLEKHH3, POLR2I,
PPP1R26, PRPF4, PTN, RFC2, RHOV, RPIA, SIRT3, SLC27A3, SMNDC1, STAT1, TBC1D1, TCP11L1, TLCD3A, UBQLN2, UTP25, VPS50, WASHC3, ZC3H7B, ZNF783, ZNF79, ZNHIT2, ZNHIT6

Down-regulated or lower (68):
- ABHD5 (abhydrolase domain containing 5, lysophosphatidic acid acyltransferase)
- ACSBG1 (acyl-CoA synthetase bubblegum family member 1)
- ADCK2 (aarF domain containing kinase 2)
- AFM (afamin)
- AHCYL2 (adenosylhomocysteinase like 2)
- AMOT (angiomotin)
- ANAPC5 (anaphase promoting complex subunit 5)
- ANKRD2 (ankyrin repeat domain 2)
- API5 (apoptosis inhibitor 5)
- ASMT (acetylserotonin O-methyltransferase)
- AVEN (apoptosis and caspase activation inhibitor)
- BABAM2 (BRISC and BRCA1 A complex member 2)
- BCLAF1 (BCL2 associated transcription factor 1)
- CAB39 (calcium binding protein 39)
- CALCRL (calcitonin receptor like receptor)
- CAPNS1 (calpain small subunit 1)
- CAPRIN1 (cell cycle associated protein 1)
- CBLB (Cbl proto-oncogene B)
- CCL5 (C-C motif chemokine ligand 5)
- CD1E (CD1e molecule)
- CENPM (centromere protein M)
- COG7 (component of oligomeric golgi complex 7)
- CRCT1 (cysteine rich C-terminal 1)
- CSNK1G1 (casein kinase 1 gamma 1)
- DMP1 (dentin matrix acidic phosphoprotein 1)
- DNAJC9 (DnaJ heat shock protein family (Hsp40) member C9)
- DTX2 (deltex E3 ubiquitin ligase 2)
- EGFR (epidermal growth factor receptor)
- EHMT1 (euchromatic histone lysine methyltransferase 1)
- EID1 (EP300 interacting inhibitor of differentiation 1)
- FGFR2 (fibroblast growth factor receptor 2)
- FOXP3 (forkhead box P3)
- GAP43 (growth associated protein 43)
- GLCE (glucuronic acid epimerase)
- GM2A (ganglioside GM2 activator)
- GMDS (GDP-mannose 4,6-dehydratase)
- IFNW1 (interferon omega 1)
- ITIH4 (inter-alpha-trypsin inhibitor heavy chain 4)
- KLHL20 (kelch like family member 20)
- KRIT1 (KRIT1 ankyrin repeat containing)
- MELK (maternal embryonic leucine zipper kinase)
- MLLT11 (MLLT11 transcription factor 7 cofactor)
- MPP3 (MAGUK p55 scaffold protein 3)
- MTCL1 (microtubule crosslinking factor 1)
- NPM1 (nucleophosmin 1)
- NRG1 (neuregulin 1)
- OPRD1 (opioid receptor delta 1)
- PIGB (phosphatidylinositol glycan anchor biosynthesis class B)
- PPIE (peptidylprolyl isomerase E)
- PPP2R5D (protein phosphatase 2 regulatory subunit B'delta)
- PTPN1 (protein tyrosine phosphatase non-receptor type 1)
- PTPN21 (protein tyrosine phosphatase non-receptor type 21)
- RABGAP1L (RAB GTPase activating protein 1 like)
- REEP4 (receptor accessory protein 4)
- RELB (RELB proto-oncogene, NF-kB subunit)
- SNTB2 (syntrophin beta 2)
- STX1A (syntaxin 1A)
- TATDN2 (TatD DNase domain containing 2)
- TRAPPC3 (trafficking protein particle complex subunit 3)
- UBE3C (ubiquitin protein ligase E3C)
- VGLL4 (vestigial like family member 4)
- WNT7A (Wnt family member 7A)
- WSB2 (WD repeat and SOCS box containing 2)
- ZNF395 (zinc finger protein 395)
- ZNF821 (zinc finger protein 821)
- ZNF83 (zinc finger protein 83)
- ZNF862 (zinc finger protein 862)
- ZNF91 (zinc finger protein 91)

Set: CPC006 H1299 6H-tw 37-10.0
